Organism: Homo sapiens
Source: Enrichr library Gene Perturbations from GEO
Set type: genes differentially expressed after knockdown, knockout, mutation or overexpression of the named gene
Resource: http://www.ncbi.nlm.nih.gov/geo/

Up-regulated or higher (377):
CLEC2B PLTP NES NDRG4 CCNYL1 RAB3B LAMB1 AMIGO2 SLC38A11 ALMS1-IT1 RUNX1-IT1 ANTXR2 KCNS3 CEP72 HGF RGMB HOXD11 HBA1 F2RL2 COL22A1 DUS4L HTRA1 COL1A1 SYT3 ANKRD20A2P
SEMA3A PRSS3 MARCKS SLC2A3 CYP27C1 GSC TMT1B VGF CMTM8 CDCP1 CDH3 ID3 TTC9B LOC100996263 CD34 GNG4 TNFRSF21 F2RL1 LOC101928435 ANKRD31 ANKRD20A5P ABRACL ZNF367 DSEL ACP6
LYPD6B ANXA10 TMEM47 TNFRSF6B NEU1 LOC100505501 COL5A1 ARHGAP18 CDH18 ITGA2 SSTR5-AS1 PPARG ITGA5 STC2 DSP PFKFB3 FN1 BPIFB2 PKIA ANPEP EPHB6 MAGEA4 C10orf95 SOX2 ITPKB
CIB3 EGFLAM DOCK3 SMOX MIR155HG HEY1 KIF1A HMOX1 LOC100506130 OSR2 CXCL6 DKFZp434L192 SUN3 ESRP1 MAGEA6 ALX1 BCL2A1 CALHM3 LSP1 S100A9 RGS4 KISS1R NT5E RTKN2 MAGEA3
SSPOP SLC7A11 PLSCR4 EFNB2 SLC16A4 SFTA2 DDIT3 FBXL8 RPS6KA3 GCNT2 KRT6C LOC284578 PKIB PRSS1 LOC100287590 LAMP3 MOSMO AQP1 RGS2 PPP1R15A FSTL5 LIPG TRIB2 RPS6KA2 LINC01305
RGS17 MICAL2 PGAM2 BCAR3 HOXA9 RHOU BTBD17 MAGED4B SCG2 RHOH AHR CDH10 VEGFA ENPP1 LINC00641 GCHFR SPINT1 IGFBP3 FBN1 CES1 ANKRD16 NDRG1 THSD7A SESN2 CDH6
SPNS1 AADAC DAB2 TNIK EREG SMPDL3A KBTBD11 SLC14A2-AS1 HCRTR1 MMP1 MREG LYPD3 LINC01209 DSC1 OLFML3 FIBCD1 S100P GABRB1 PTHLH MAP7 MATN3 SLC2A1 MIR22HG TNNI1 APOBEC3B
MMP7 DUX5 MIR17HG TNC TEX36-AS1 AP1S3 LOC101927138 DKK1 ARG2 NTSR2 CH25H PRSS3P2 MXD1 LINC00623 S100A7 P4HA3 CLMP CTHRC1 DUSP5 STK17A LPAR3 COL13A1 NRIP3 PLEK2 BMP5
TMEM200B BCHE EPS8 TRPV6 LOC101927502 EGR3 CLDN6 ITPRID2 ZNF165 TCAM1P BDNF KCNG1 WLS ARSI STEAP3 TRIB3 DIO2 ADAMTS16-DT ASPH PYGL TFAP2B FABP4 F3 NCAPH JAG1
NID1 COL15A1 ANGPTL4 LOC100130856 DYRK2 RHCG LAMC2 TATDN3 RASGRP3 FUT8 UBALD2 HAS2 FABP7 POU6F2 CHN1 SCD5 AREG ADIRF DEFB118 LRP4 B4GALNT3 STC1 TMEM100 IFI27 LOC100506718
ST8SIA4 LOC102723701 LOC101927746 ERO1A ARSK RFLNA TMEM255A IL3 CHMP4C KLF4 TRBC1 OSMR BRINP3-DT LOC100288985 S100A16 DMKN LOC100133130 KIAA0040 SH2D5 LOX SPARC NAP1L5 LOC100289610 TGM1 COL3A1
KRT81 NET1 EYA2 MAP3K5 KLF5 COL6A3 WNT11 SLC30A3 AKAIN1 ANKRD22 RAD51AP1 NOS3 MAGEA12 EMP1 GNAI1 DCBLD1 MCEMP1 LIPF LOC100505727 MYB NTAQ1 RNF32-DT HNF4G SMIM24 GAL3ST1
NKAIN3 NPB LOC284244 PON3 HBE1 SLC16A14 CIART ARMCX1 LIN28B BPGM VCAN LOC100131262 MT1M NCR3LG1 EYA1 COL5A2 STARD4 RNF128 DEPP1 FNDC4 TNFRSF11B PEG10 SYTL5 HORMAD1 LINC01116
COL9A3 EIF4EBP1 PLXNA2 CRYBB1 ENTPD2 PODXL SMAGP HK2 DIPK1A PDK1 FRMD5 NTN4 NTS SNAI2 IGF2 SPOCK1 SPOCD1 DPYD LBX1-AS1 RGL1 NTSR1 FAS WIPF1 STRIP2 CHAC1
TNFRSF19 ST14 PRSS2 ZNF426 PRKAG2-AS1 SOSTDC1 SASH1 BGN SFXN2 NR4A2 SULF2 LSAMP NOG ESX1 TOX3 LIMS3 GPR87 NEU2 LONRF3 DSC2 RADX CORO2B SPHK1 GNG11 INSIG1
GPC4 TFPI2

Down-regulated or lower (223):
ABCA4, ABLIM1, ADHFE1, AHRR, AKR1B1, ALDH5A1, ANGPTL8, ANKRD33B, ANKRD36B, APOBEC3G, ARHGEF17, ARHGEF6, ARL9, ARNT2, ARRDC4, ASCL2, ASS1, ATCAY, ATF7IP2, BANP, BASP1, BBX, BDKRB2, BTK, C14orf132,
C1orf226, C3, CACNA1F, CALCOCO1, CBX7, CCDC24, CCL2, CCL5, CCNDBP1, CCNP, CD38, CDC42EP4, CEND1, CFAP206, CHI3L2, CNN3, CNTNAP1, COL17A1, CPAMD8, CRIPTO3, CRYBG3, CRYGC, CRYGN, CTSF, CX3CL1,
CXXC5, CYS1, DCST1, DDR2, DISC1, DNAI7, DPEP3, DYNLRB2, EDN1, ELOVL6, EMX2OS, FAAP100, FAM151A, FAM169A, FAM171A1, FAXC, FLJ22184, FNDC7, FZD2, GABRR2, GALM, GALNT15, GAS6, GAS8-AS1, GH2,
GJA3, GKAP1, GLUL, GLYR1, GMPR, GOLGA6D, GOLGB1, GP9, GSAP, GSDME, GSK3B, HHAT, HOTAIR, HOXA5, HOXC10, IGFBP2, IGIP, INHBB, INPP5J, JAKMIP3, JMY, KCNB1, KHDC4, KIZ, KLHDC9,
KRT14, KRT83, L1CAM, LGALS3BP, LINC00342, LINC00347, LINGO1, LMNTD2, LOC100132661, LOC100288656, LOC100290278, LOC100505711, LOC100506076, LOC100506271, LOC100506563, LOC100507336, LOC100507424, LOC101928134, LOC101929549, LOC284379, LOC285043, LOC441124, LOC692247, LOC727869, LOXL4,
LTB, MAGEE1, MAMDC2, MAPK8IP2, MATN2, MB, MEOX1, MGAT5, MN1, MPDZ, MRAS, MST1, MYBPC3, MYOD1, NAT2, NBL1, NEURL1B, NKD2, NME5, NOS1AP, NPR2, NUAK2, ODAD3, OSBPL3, P2RX7,
PALMD, PDZD4, PINK1, PLPP7, POMC, PRR30, PRRT2, PSMG3-AS1, PTCHD4, PTGFRN, PTGS1, PYCARD, RAET1E, RASD2, RAX, RBP1, RENBP, RFTN1, RSRP1, SAMD11, SCNN1B, SCUBE2, SERPINA6, SH3RF3, SHROOM3,
SKIDA1, SLC18B1, SLC26A2, SLC46A3, SLCO3A1, SMKR1, SMR3B, SPRR4, SRGN, ST6GALNAC2, STAR, STAU2-AS1, STK33, SUSD2, SYNGR3, TBC1D13, TBC1D3H, TBC1D4, TCF7L1, TECTB, TEX13B, TEX38, TFAP2C, TFCP2L1, TGFBR3,
TGM7, THBS3, THY1, TLE2, TLR9, TMEM130, TMEM151A, TNFAIP2, TRANK1, TRIM22, TRIM73, TSSK1B, TUBB2B, UBE2L6, VSTM2L, WFDC21P, WNT8B, ZBTB41, ZFP57, ZGLP1, ZNF177, ZNF541, ZNF618

Gene set: GSK3B knockdown human GSE35351 sample 1934
Study: GSE35351
